Organism: Homo sapiens
Source: Harmonizome dataset NIBR DRUG-seq U2OS MoA Box Gene Expression Profiles
Set type: drug perturbation
Association: gene-drug perturbation associations by differential expression of gene following drug perturbation
Measurement: gene expression by RNA-seq

Increased expression (4):
- CALHM4 (calcium homeostasis modulator family member 4)
- VAPA (VAMP associated protein A)
- TIMM8B (translocase of inner mitochondrial membrane 8 homolog B)
- RPL34 (ribosomal protein L34)

Decreased expression (13):
- TNFSF9 (TNF superfamily member 9)
- LPCAT1 (lysophosphatidylcholine acyltransferase 1)
- PLPP2 (phospholipid phosphatase 2)
- CCNK (cyclin K)
- PYCR2 (pyrroline-5-carboxylate reductase 2)
- ATP13A2 (ATPase cation transporting 13A2)
- THUMPD3 (THUMP domain 3 tRNA guanosine methyltransferase)
- STARD3 (StAR related lipid transfer domain containing 3)
- C1D (C1D nuclear receptor corepressor)
- RAD51D (RAD51 paralog D)
- DDRGK1 (DDRGK domain containing 1)
- KIF7 (kinesin family member 7)
- MMP2 (matrix metallopeptidase 2)

Gene list: AC-82-PZ00_0.01uM
Dose=0.01uM, 1,2,3,4,8,9,10,11-Octahydro-[1,4]diazepino[6,7,1-jk]carbazole, 5-HT2C Agonists;HTR2C agonist targeting HTR2C (Novartis, 6604933)
Link: https://pubchem.ncbi.nlm.nih.gov/compound/6604933
